Organism: Homo sapiens
Source: CM4AI KOLF21J CRISPRi Gene Perturbation Atlas, Harmonizome

Up-regulated genes (207):
ABCC9, ACADS, ADAMTSL2, ADGRA1, AKAP14, ALDH3B1, AP5Z1, ARHGAP9, ASIC2, ATP1A4, ATP6V1B2, ATP8B4, BATF3, BEX1, BIK, C1orf105, C1orf162, C1orf202, C1orf74, C22orf15, C7orf57, C8orf76, CA3, CABP7, CBARP,
CCDC117, CCDC177, CCNP, CDHR1, CEMP1, CFAP73, CITED1, CLDN9, CNOT11, CNR1, CNTN6, COMMD4, COPB1, CRYBB1, CYLC1, DAAM2, DEFB134, DIABLO, DLK2, DMRTC1B, DNAH1, DUSP13B, EIF2S3B, EIF4E1B, EMCN,
ENDOU, ENTHD1, EOLA1, EPHX4, EPOP, EPX, ERFE, EVPL, FAM133A, FAM186A, FBXO45, FDPS, FGF9, FHIP1B, FKBP6, FMO2, FOXJ1, FRMPD3, GABRD, GABRR1, GALNT7, GBA3, GDPD3, GGACT, GLIS1,
GOLGA6A, GOLGA8H, GPR78, GRM2, GTF2H4, GYPE, GZMM, HES2, HES4, HKDC1, HMGCLL1, HSF5, IER2, IGFBP5, IL1RAPL1, INCA1, IRAG2, IRGM, ISG20L2, ITCH, IZUMO4, JHY, KCNA5, KCNJ13, KCNJ16,
KIF12, KIF5A, LAMB3, LAMP5, LEF1, LKAAEAR1, LMLN, LOC122526780, LRRC10B, LRRC56, LYG2, LYSMD2, LZTR1, MANSC4, MAP10, MAP7D2, MASP1, MIA, MME, MRLN, MRPL47, MTTP, MYH13, NDUFB9, NFAT5,
NICN1, NLRP6, NPIPA6, NRARP, NT5C1A, NTN5, ONECUT2, OPRK1, OR6A2, OVGP1, PABPC1L2B, PDZRN4, PFKFB1, PHETA1, PHOX2A, PLGLB1, POU2AF2, POU5F2, PPFIA2, PPIE, PPP5C, PRDX1, PRPH, PRSS22, PSORS1C2,
RADX, RASGRF1, RBM44, RERGL, RGPD3, RHBG, RHOV, ROBO4, RORB, RTBDN, RUNX3, SCN2B, SDR42E2, SEMA3E, SGPP2, SHCBP1L, SIDT1, SLC13A5, SLC16A3, SLC22A16, SLC37A2, SLC47A1, SLITRK2, SOX30, SPATA22,
SRR, SSUH2, STOML1, SYTL5, TAMALIN, TBC1D13, TLR3, TLR5, TMEM106A, TMEM233, TMEM250, TMEM278, TMEM86B, TMPRSS11D, TMPRSS13, TPPP, TRO, TRPV3, TSEN34, TSKS, TTC9B, TTLL11, TUBA8, VEGFD, VWA5B1,
WNT5B, XCL1, YME1L1, ZNF233, ZNF525, ZNF575, ZNF880

Silenced gene: TSTD2
